Gene list: GSE145990 1 V 5 IBRUTINIB HUMAN
Species: Homo sapiens
Database: Enrichr library RummaGEO DrugPerturbations 2025
Study: GSE145990
Set type: genes differentially expressed after treatment with a drug or compound
Resource: https://rummageo.com/

Up-regulated or higher (36):
ACKR3, ALPP, ANXA2, ARHGAP17, ATP7B, CACNA1C, CNN1, COLGALT2, CPA4, CREB3L1, CRISPLD2, DAB2, DAGLA, DSC3, EGR1, ELF4, EXD1, FHDC1, FOXB1, JARID2, LPAR4, LRAT, MBNL2, MEX3B, MTSS2,
PDLIM1, PRKCA, QKI, SLC26A3, SLC9C1, SPTLC2, STARD5, STK31, TBC1D23, TMEM43, ZRANB1

Down-regulated or lower (50):
MFAP2, PLOD3, LRP8, TSC22D1, GINS4, ZNF792, NIBAN2, EHD1, ASB1, NABP2, LRRC63, MLKL, ASPH, PHC2, FOXF1, MYH16, MT2A, KRT81, NPAS2, HPCAL1, KCNIP4, EMP1, ETV4, ETV5, SLC20A1,
ATL3, ITPRID2, SLC22A2, VIPR1, SOSTDC1, ALDH1A3, STAMBPL1, STMN3, PHLDA2, LCN12, ANXA10, B4GALNT1, NTM, NEMP1, TBX3, MLPH, MRGPRX3, TWIST2, PHLDA1, CFAP144, CAMK2N1, SPANXB1, TGM2, SH2B3, VEGFA
